ERBB3 DRUGACTIVATION HUMAN GSE22288 SAMPLE 1877
Homo sapiens, KEA3, kinase perturbations GEO library

Content: genes that change after a single kinase is perturbed (GEO study)

Genes (300):
DENND5B, VSNL1, AOPEP, NQO1, TRIM2, TSPAN6, PTAFR, SH3TC2, GATM, FAM3C, TCN1, PRSS23, LRIG3, MIR205HG, NIPSNAP1, THBS1, FAM107B, GSTM4, AGR2, MIR15A, DHRS3, TSPAN1, EPB41L1, MGP, CD180,
FSCN1, BHLHE40, TIMP3, LRRC37A4P, NFKBIZ, AARD, SAMD9L, LTBP3, CNTNAP3, ATF3, DENND2D, THRB, PRKAR2B, JUN, ST6GALNAC2, SOX4, NAV1, S100A2, CD14, H3C1, GPD1L, ETV5, CITED4, KCNS3, LCA5,
TNFSF10, FBN1, GLYATL2, RETREG1, WLS, CEACAM1, KCNK2, MIR224, KITLG, MINDY1, SLC4A11, F2RL1, NRP1, PGM2L1, KLRK1, SORL1, PLAT, JAK2, PLAU, TINAGL1, INHBA, CLDN4, XKRX, SLC37A2, TCF7,
ARHGAP26, GPX8, SEMA3A, MMP2, TEX9, SGCE, EPCAM, SORT1, TMEM139, SH3RF1, TTC8, CRABP2, RAC2, CDH5, ADGRF1, PTGS1, SLC1A3, SLC2A12, IGFBP3, HOXA9, SCD, SATB1, ITGB5, TTC39C, CCN2,
SMYD3, MAPRE3, EVI2B, PBX1, GPR155, LIPK, NR4A2, PPP1R3C, POPDC3, LTBP1, MANSC1, CYP4F11, C10orf55, SPRED1, DAB2, MYLK, GPC4, CASTOR2, GPNMB, GRAMD1C, MMD, GBP2, INSIG2, GPAT3, HSD17B11,
SOX9, EVI2A, CAB39L, NABP1, SERTAD4, FOSB, TNFRSF11B, ZFP36L1, PDP1, ANKMY2, PLPP2, MID1, ATP13A4, LIFR, IRF1, CPA4, MOK, MMP13, IFIT1, UNC5C, ITGB6, EID1, PIP4P2, NAALADL2, PLEKHG1,
SMIM14, CMTM8, PEG10, IFIT2, HOXA2, CTSH, RERG, CDC42EP3, IVL, EDN1, ACADSB, SPRED2, CSF1, ADGRG1, SCEL, SLITRK6, TGFB2, KLK7, LEMD1, TLR6, LAMA4, VTCN1, IER2, ARRDC4, GABRE,
LGALS9C, PLEKHS1, RBBP9, TMEM45B, DOCK8, NREP, UBASH3B, BHLHE41, TRAF5, NR4A1, H19, CCDC14, NR1D2, SRI, PPM1K, MGAT4A, DEPTOR, VIPR1, HEG1, ARHGDIB, LRRC37A3, LAMB1, KBTBD7, ZNF443, PCDHB14,
TLR1, PRICKLE1, RAI14, WBP1, EGR3, ADGRL2, IFITM10, TMPRSS4, TMC7, TSPAN15, PHLDA1, ZSCAN31, AMIGO2, ENDOD1, GXYLT2, GDF15, IGBP1P1, F3, EPHA4, RAB26, CMTM7, CAMK2N1, PARP8, PFN2, CALHM2,
LRIG1, ARHGAP18, JUNB, KRT23, NT5E, SERPINE1, TGFB1, IER3, DUSP5, ITGA2, JAG1, NEDD9, NCOA7, TLR4, STS, RMND5B, TGM2, LOC100996333, PIK3IP1, ATOSA, SERPINE2, CEP41, UNG, SLC6A14, CLCA2,
EGR2, SREBF1, MAML3, C1orf116, FHOD3, PDE5A, KCTD14, ENC1, IFT22, FAM171B, CCN1, ERMP1, LIF, CORO2A, MARCHF3, SLC15A2, TAF9B, TLR3, CYP1B1, WEE1, LXN, TP53INP1, TBL1X, RASGEF1B, DAAM1,
TM4SF1, TP63, SLC39A10, GRAMD1B, RDH10, KLK5, SMOC1, EPHX2, SPRY2, ABHD11, STING1, HBEGF, ANKRD22, DUSP4, KLK6, FUT3, PRICKLE2, PHGDH, PRTG, ACVR2A, PLPP3, SLC48A1, PLK2, F2R, ZNF766
